Cebpa-Mutated Sensitive Pharmacological Mll GSE117780 1
Mus musculus, Enrichr library RNAseq Automatic GEO Signatures Mouse

Study: GSE117780
Set type: genes differentially expressed between conditions of a GEO RNA-seq study

Up-regulated or higher (250):
Hcar2, Ddit3, Bhlhe40, Fdps, Gucy1a1, Gpr55, Irf7, Il1rn, Peli2, Runx2, Il18r1, Anxa4, Cd28, Osgin1, Mpp1, Dab2, Ralgps1, Pgr, Klk1b1, Wfdc17, Nedd9, Cd9, Lyst, Tlr2, Ccr1,
Ccl6, Dok7, Cd84, Sc5d, Gcnt2, Clec5a, Ahnak, Pirb, Irf9, Plin2, Ltf, Lyz1, Plekha5, Cd93, Rigi, Gstm1, Pik3cb, Tgfbi, Dsc2, Thada, Dusp16, Sirpb1a, Arhgef3, Slc17a5, Ahr,
Lgals3, Mmp8, Soat1, Hmgcs1, Trp53inp2, Spint1, Kctd12, Sgpl1, Tent5c, Srpk2, Fcgr2b, Tmem154, Adgre5, B4galnt2, Zbp1, Gbp4, Rgs10, Hal, Sat1, Myo1e, Tsc22d3, Plb1, Tgm2, Npc1, Lgmn,
Bcl2l11, Lhfpl2, Lyn, Ly6a2, Zfp658, Tbcel, Ano10, Entpd1, Gm5960, Btg1, Itgb3, Srxn1, Ifitm6, Cpd, Il12rb2, Klf2, Hacd4, Mxd1, Slfn1, Dennd2a, Lilrb4a, Trp53inp1, Creb5, Bst1, Lilrb4b,
Clec4n, Siglecf, Fth1, Dpep2, Ccrl2, Stx11, Lilra6, Prune2, Gramd1a, Spata6, Oit3, Ggta1, Gss, Plaur, Zdhhc14, Slc38a7, Gyg1, Itsn1, Dhrs3, Gns, Psap, Satb1, Cd300lf, Mmp13, Ctns,
Lpar6, Jun, Ddit4, Hvcn1, Cd80, Stat2, Irak2, Scpep1, Nsdhl, Fam217b, Sp140, Lztfl1, Tm7sf2, Ly6a, Tnfaip2, Il10ra, Csf1r, Cd33, Cmpk2, Gm15931, Ctss, F13a1, Pira1, Nlrp3, Maf,
Xdh, St18, Arl4c, Slfn5, Klf6, Oasl2, Atp8a1, Pnpla7, Fgd6, N4bp2l1, Cd300c2, Syna, Sorl1, Slfn2, Tnfrsf26, Fam43a, Fblim1, Gpnmb, Zeb2, Ccn3, Arl11, Lpin1, Rsad2, GM14548, Clec4d,
Bmf, Fcgr4, Thbs1, Tlr13, Csf1, L1cam, Vegfa, Slc24a3, Dnase1l1, Csta3, Itgam, Mt2, Gzma, Ugt1a7c, Klf3, Litaf, Sirpa, Tcp11l2, Cd44, Sp100, Gda, Sqstm1, Fnip2, Myadm, Klk1b11,
Cytip, Ccl3, Cd14, Rcbtb2, Ptafr, Rab11fip4, Sft2d2, Hmox1, Capn2, Kdm7a, Fdft1, Mpeg1, Neurl3, Plin3, Tob1, Sash1, Bach1, Klk1, P2ry13, Tjp3, Pmaip1, Pik3ip1, Acox3, Dusp1, Sirpb1c,
Lyz2, Gnpda1, Slc6a6, Rflnb, Srr, Cd300a, Slc7a11, Tmem71, Snx18, Slc40a1, Itgb2l, Marchf1, Col15a1, Ccpg1, Fcgr3, Ndrg1, Plxnc1, IL1F9, Scarb2, Cd300lb, Ccr2, Tecpr1, RP24-560O24.2, Upp1, Nhsl3

Down-regulated or lower (250):
Tgtp2, Marcksl1, Pglyrp2, Nup93, Mcm2, Zc3hav1l, C1qtnf1, Espn, Rcor2, Endod1, Igf1r, Ranbp1, Rbmxl1, Lnx2, Eif3b, Gem, Clnk, Fgf3, Spns2, Serpinb1a, Ddx39a, Slc18a2, Dnase2b, Nfkb1, Selenbp1,
Abca4, Selenoh, Spred2, Plekhf1, Mrto4, Frzb, Ca12, Hes1, Pdrg1, Erg, Mns1, Med14, Ncoa5, Bag2, Usp17lc, Ptgr3, Pyurf, Etv5, Fbxo21, Ecm1, Sh2d2a, Nup85, Aimp2, Ddx51, Etv6,
Creld2, Pfas, Sipa1l1, Stim2, Psg17, Ada, Tssc4, Tacc3, Hba-a1, Psmc3ip, Galnt12, Rcc1, Calr, Gcsam, Muc13, Fcer1a, Hacd1, Pcx, Itih5, Nudt7, Atp2a2, Ly6g5b, Pear1, Gnptab, Cma1,
Urb2, Msi2, Etv4, Timm8a1, Rrs1, G3bp1, Tph1, Il17rb, Nefh, Cdh17, Emg1, Gna14, Tfr2, Shmt1, Tk1, Slc16a10, Dbr1, Fosl1, BC035044, Ccl17, Ppif, Pdia5, Galnt1, Mcm7, Chaf1a,
Aff3, Ndrg2, Cep76, Umps, Gm10075, Chaf1b, St6gal1, Il13, Slc35d1, Xk, Gp5, Tamm41, Sucnr1, Mybl2, Arnt2, Sox4, Map3k6, Cdca7, Bcat1, Xylt1, Muc20, Slc39a10, Ccne1, Pmf1, Cpb1,
Sae1, Hirip3, Tnfrsf9, Tmtc2, Orc1, Hdc, Mthfd1, Tmem108, Igfbp4, Mex3a, Rbm12, Aqp11, Gart, Matcap1, Bora, Trgc1, Sms, Prmt1, Cst7, Slc22a3, Slc39a6, Rab38, Ppa1, Poln, Gypc,
Serpina3g, Cpne7, Lrrc8b, Tspan32, 2610318N02Rik, Nhsl1, Rcl1, Dkc1, Fubp1, Csrp3, Lig1, Mcpt8, Tsen15, Skp2, Hemgn, Auts2, Tram2, Ripor1, Sapcd2, Ddah1, Lta, Igfbp7, Mlkl, Hnrnpr, Rpn1,
Nck2, Golm2, Prss34, F2r, Rrm2, Paqr8, Mcm4, Hmgb3, Homer2, Tuba8, Lif, Shank3, Apex1, Sox6, Mitf, Bid, Nmral1, Gata1, Cdc6, Prkca, Adgrg1, Usp39, Slc7a8, Tnfrsf8, Polr1e,
Slc45a3, E2f8, Nasp, Insyn1, Tcerg1, Sidt1, Cd276, Dnajc6, Tnfsf10, Sapcd1, Rad54l, Clec11a, Fen1, Fam20a, Kcnk5, Podxl, Tnfsf14, Atic, Papss2, Wdr77, Kifbp, Lmnb1, Ca2, Ung, Kcne3,
Gata2, Elp2, Tshz1, Cdk2ap1, She, Dis3, Emx2, Vamp5, Nop16, St3gal2, Cdc25a, S1pr3, Pitpnm2, Alyref, Mcm3, Gp1ba, Ifi47, Lpar2, Myb, Dhfr, Hars1, Mat2a, Nolc1, Ect2l, Rgcc
